Gene set: JCHAIN
Organism: Homo sapiens
Source: Enrichr library LINCS L1000 CRISPR KO Consensus Sigs
Set type: genes differentially expressed after knockdown, knockout, mutation or overexpression of the named gene
Resource: https://maayanlab.cloud/sigcom-lincs/#/Download

Up-regulated or higher (246):
C4BPA, PRKACB, CDK13, RPS5, MRPL12, NEK2, UBE2E3, DNMT3A, ARNT2, MIA3, SRGN, AGPAT5, RBX1, CBX3, OSBPL8, KLRB1, RNF167, CFTR, CD209, KYAT3, CNN3, CD40, ABCC4, VCAM1, NSL1,
SREBF2, ERI2, CCL13, TSNAX, PLA2G4A, NDUFA5, SNU13, SLC37A4, TMEM165, BSG, MCOLN1, SFTPA2, GZMA, POLD2, SLC3A1, LSM5, GAPDH, IDO1, ADSL, SREBF1, ARFGAP3, SACM1L, HS2ST1, AKR7A3, PRKDC,
EIF1AY, TMEM106B, PRG2, PMF1, ATP2A3, KAT2B, METTL17, PMEL, HPCA, TMEM158, LBR, MCM6, RRM1, CDK1, CA11, EPPK1, RACGAP1, DCK, PDE2A, PPP2R3C, EPHX2, TMEM106C, NMU, RNF144A, SPTSSA,
TIA1, SLC6A8, ITGB3BP, SRP9, NSMF, ADARB1, SUB1, NVL, NBL1, INSIG1, RPS4Y1, CPOX, CRYM, TMEM14B, NIPSNAP2, SFTPB, TGFB1, GCAT, DGCR2, DMBT1, CD320, TM7SF2, CKB, SERPINI1, MED24,
SNRNP40, TMX1, NUP54, SLC33A1, GZMK, SEC23B, CHSY1, TMSB15A, SAMM50, SMARCA4, FBXO28, CCL19, DCXR, AKR7A2, NUMA1, SDC3, PRKCB, MMP9, AR, ADAMDEC1, EIF3L, LRFN4, PPA2, PPP1R2, ALOX5,
KDELR2, KCNN2, MIOS, KIF18B, RALGAPA1, ACTL6A, DDAH1, S100A12, CD200, MAD2L1, RCN2, SOCS1, GREM1, PFKL, LDOC1, PLCB3, RAB38, TARDBP, PCGF2, GLOD4, SELENBP1, BTBD2, INPP5A, REG3A, LTF,
CCL4, KIF20A, LAPTM4B, DEGS1, RBM3, REG1A, TTLL12, CHN1, NXN, SUZ12, NRGN, ZMIZ1, WDR7, POLE2, FADS1, FADS2, CCL5, ATP6V1D, CRNKL1, STMN1, CCNA2, ST13, TLE1, HIBCH, ORC1,
COPS4, TRMT5, DUSP2, OLFM4, CXCL9, RSBN1, SRD5A1, BMI1, THAP7, PSMD3, UBE2C, RNASE6, GNA11, PDLIM4, GNG10, BCHE, UGT2B15, UGT2B17, IL2RB, FKBP4, PRDX2, OGFOD3, BNIP3, CCNB2, STXBP2,
APOBEC3B, PPP3CA, DLGAP5, ELOVL6, LSM2, PPP2R5C, EPHB2, PMP22, JCHAIN, FBXO3, LYZ, ABCE1, G3BP2, DGKZ, EZH2, CPB1, SLC39A8, CENPM, PRAME, RPA3, FAAP100, HOXB13, P4HB, IKZF1, HSPA13,
TMEM45A, SH3BGRL, ZDHHC4, CXCL11, KDM5D, SEC23A, RTN1, EFNA4, GSTT1, MMP12, XCL1, GGCT, REG1B, MAOA, RANBP1, FAM13A, MICU2, PXMP2, NUSAP1, KLK3, ATXN10

Down-regulated or lower (246):
ABAT ABCA8 ABLIM1 ACTA2 ADAMTS5 ADD3 ADGRG2 ADH1B AK1 AKAP12 AKIRIN1 AKR1C1 AKR1C2 AKR1C3 AMOTL2 ANGPT1 ANK2 ANXA1 ANXA2 AOC1 AREG ARHGEF6 ARPC1B ASCL1 ASPA
ASS1 ATF3 ATXN3 AUTS2 AZGP1 BAALC BAMBI BAX BEX1 BEX4 BHLHE41 BMP2 BMP7 C3 CALB1 CARMIL1 CCND3 CDKN1A CEMIP CES1 CHAC1 CLIC5 CLTB CLU COL14A1
CRYAB CSRP2 CTSD CX3CR1 CXCL12 CYB5A DAAM1 DDX21 DHRS2 DKK1 DOK5 ECM2 EFHD1 EIF3A ELOVL2 EMP1 EMP2 FABP4 FABP5 FABP7 FAM107A FBLN5 FDX1 FHL1 FIS1
FLRT3 FMO2 FN1 FOLR1 GABRP GAP43 GLDC GNAI1 GNAS GPM6B GPRC5A GPX3 GSTP1 HMGCS2 HMOX1 HSP90AA1 HSPA1A HSPA2 HSPB8 HTRA1 ID4 IER5 IFI27 IFI44 IFI44L
IFI6 IFIT1 IFIT3 IGFBP5 IL13RA2 IL6R IL6ST IRF9 ISG15 ISG20 JAK1 JAM3 KANK1 KCNJ16 KLF4 KLF5 KLF6 KLK10 KRT19 KRT23 LAMA2 LAMB1 LEPROT LGALS3BP LHFPL6
LIPG LMCD1 LYPLA1 MAP1LC3B MEOX2 MFAP5 MGLL MKNK2 MMP1 MVP MX1 MYBPC1 MYOF NEBL NPIPB3 NPM1 NPY1R NRCAM NRIP3 NRN1 OAS1 OAS2 OAS3 OLFML2A OLFML3
OPHN1 OXTR PALLD PCOLCE2 PDZK1 PEG3 PELI1 PELI2 PERP PFKFB3 PHLDA1 PLAAT3 PLIN2 PLK2 PLS3 PLSCR1 PMAIP1 POPDC3 PPA1 PPARG PPP1R15A PRNP PTHLH PTK2 PTK2B
PTN PTX3 RAB11FIP1 RABAC1 RAP2A RBMS1 RBP4 RBPMS RCAN1 RFTN1 RHBDF1 RHOBTB3 RND3 RNF128 RRAGD RSAD2 S100A10 S100P SAMD4A SAMD9 SAT1 SCGB2A2 SERPINA5 SGCE SLC14A1
SLC2A1 SLC2A10 SLC2A3 SLC35G2 SLC38A1 SLK SLN SLPI SNX7 SOX4 SPATS2L SPINK1 SPINK2 SPRR3 SQSTM1 SRPX SRPX2 SSBP2 STC2 STOM TACSTD2 TENT5A TF TFPI2 THBS2
THBS4 TM4SF1 TMEM176B TMEM243 TNFAIP3 TNFRSF10B TPBG TPM4 TRIM22 TRIM29 TRIP6 TSPAN1 TSPAN8 UBE2L6 UCHL1 VCL VPREB1 WIPI1 ZFAND5 ZMAT3 ZNF91
